Markers Of Lateral Hypothalamic Area In Hypothalamus PMID22996553
Homo sapiens, Enrichr library HDSigDB Human 2021

Study: PMID:22996553
Set type: gene signatures collected for Huntington's disease research
Resource: https://www.hdinhd.org/

Genes (16):
- AZGP1 (alpha-2-glycoprotein 1, zinc-binding)
- BARHL1 (BarH like homeobox 1)
- BARHL2 (BarH like homeobox 2)
- BTBD16 (BTB domain containing 16)
- CARNS1 (carnosine synthase 1)
- CDH19 (cadherin 19)
- CHP2 (calcineurin like EF-hand protein 2)
- CLCA4 (chloride channel accessory 4)
- CMTM5 (CKLF like MARVEL transmembrane domain containing 5)
- HHIP (hedgehog interacting protein)
- LPL (lipoprotein lipase)
- MYOT (myotilin)
- OPALIN (oligodendrocytic myelin paranodal and inner loop protein)
- SCUBE3 (signal peptide, CUB domain and EGF like domain containing 3)
- SEC14L5 (SEC14 like lipid binding 5)
- TNNI3 (troponin I3, cardiac type)
